# BRD-K36740062_GSK-1070916_A375_24_h_3.33_um

Organism: Homo sapiens
Source: Harmonizome dataset LINCS L1000 CMAP Signatures of Differentially Expressed Genes for Small Molecules
Set type: small molecule perturbation
Association: gene-small molecule associations by differential expression of gene following small molecule perturbation
Measurement: gene expression by L1000 assay

Increased expression (75):
1060P11.3, ACTA2, ALDH7A1, ASCL1, ASS1, ATF3, AVPI1, BTG2, CAPN3, CCND2, CD55, CDKN1A, CEBPB, CEMIP, CSRP1, CTSL, CYBA, DDB2, DEPTOR, DUSP10, DUSP4, DYRK3, EEF1D, ENOSF1, FAS,
FBN2, FDXR, FOXJ3, GADD45A, GDF15, GPX2, H2AC6, H2BC12, H2BC12L, H2BC5, HOXD1, ID1, IER5, IGF1R, KYNU, LAP3, LGALS1, LGALS3BP, LOC100272216, MAN1C1, MLANA, MSRB2, MVP, MXI1, NNMT,
NQO1, NR4A3, PCCB, PFKM, PRPF4, PTGS1, RAB29, RALGDS, REEP5, RFTN1, RPS27L, SC5D, SCAND1, SCCPDH, SCG5, SESN1, SNHG32, SQSTM1, TFF3, TNFRSF10B, TRIM22, WARS1, ZMAT3, ZNF586, ZNF91

Decreased expression (70):
- ALDH1A1 (aldehyde dehydrogenase 1 family member A1)
- ANXA1 (annexin A1)
- ANXA3 (annexin A3)
- ARHGAP29 (Rho GTPase activating protein 29)
- ARHGDIB (Rho GDP dissociation inhibitor beta)
- BRCA1 (BRCA1 DNA repair associated)
- CALM3 (calmodulin 3)
- CCL2 (C-C motif chemokine ligand 2)
- CD59 (CD59 molecule (CD59 blood group))
- CENPU (centromere protein U)
- CHEK1 (checkpoint kinase 1)
- CHST15 (carbohydrate sulfotransferase 15)
- COL6A1 (collagen type VI alpha 1 chain)
- COL6A2 (collagen type VI alpha 2 chain)
- CRIM1 (cysteine rich transmembrane BMP regulator 1)
- CRISP3 (cysteine rich secretory protein 3)
- CXCL5 (C-X-C motif chemokine ligand 5)
- DAXX (death domain associated protein)
- DCK (deoxycytidine kinase)
- DKK1 (dickkopf Wnt signaling pathway inhibitor 1)
- DNA2 (DNA replication helicase/nuclease 2)
- DNAJB1 (DnaJ heat shock protein family (Hsp40) member B1)
- DRC9 (dynein regulatory complex subunit 9)
- DSC2 (desmocollin 2)
- ENPP2 (ectonucleotide pyrophosphatase/phosphodiesterase 2)
- EPHA3 (EPH receptor A3)
- GINS3 (GINS complex subunit 3)
- GLIPR1 (GLI pathogenesis related 1)
- GPC3 (glypican 3)
- GPM6A (glycoprotein M6A)
- GRWD1 (glutamate rich WD repeat containing 1)
- GUCY1A1 (guanylate cyclase 1 soluble subunit alpha 1)
- HOXC6 (homeobox C6)
- HPGD (15-hydroxyprostaglandin dehydrogenase)
- IGF2BP3 (insulin like growth factor 2 mRNA binding protein 3)
- IL1R2 (interleukin 1 receptor type 2)
- JADE2 (jade family PHD finger 2)
- KIF18B (kinesin family member 18B)
- KRT19 (keratin 19)
- LPL (lipoprotein lipase)
- MAP4K4 (mitogen-activated protein kinase kinase kinase kinase 4)
- MCM10 (minichromosome maintenance 10 replication initiation factor)
- METRN (meteorin, glial cell differentiation regulator)
- MGP (matrix Gla protein)
- MYBL2 (MYB proto-oncogene like 2)
- NRN1 (neuritin 1)
- PHACTR2 (phosphatase and actin regulator 2)
- PKIA (cAMP-dependent protein kinase inhibitor alpha)
- POLE2 (DNA polymerase epsilon 2, accessory subunit)
- POSTN (periostin)
- RAB25 (RAB25, member RAS oncogene family)
- RAD51AP1 (RAD51 associated protein 1)
- RARRES1 (retinoic acid receptor responder 1)
- RNASE4 (ribonuclease A family member 4)
- SLC29A1 (solute carrier family 29 member 1 (Augustine blood group))
- SLC5A6 (solute carrier family 5 member 6)
- SLIT2 (slit guidance ligand 2)
- SORBS3 (sorbin and SH3 domain containing 3)
- SOX9 (SRY-box transcription factor 9)
- SPARC (secreted protein acidic and cysteine rich)
- SPC25 (SPC25 component of NDC80 kinetochore complex)
- STMN1 (stathmin 1)
- TACC1 (transforming acidic coiled-coil containing protein 1)
- TACSTD2 (tumor associated calcium signal transducer 2)
- TFPI (tissue factor pathway inhibitor)
- TM4SF1 (transmembrane 4 L six family member 1)
- TPM1 (tropomyosin 1)
- UNG (uracil DNA glycosylase)
- VCAM1 (vascular cell adhesion molecule 1)
- WASF3 (WASP family member 3)
